Organism: Homo sapiens
Source: Enrichr library Aging Perturbations from GEO
Set type: genes differentially expressed between older and younger samples
Resource: http://www.ncbi.nlm.nih.gov/geo/

Up-regulated or higher (272):
ADM, ALDH1A1, ANPEP, ANXA5, ASGR1, ATOX1, ATP10D, ATP2B1-AS1, ATP5F1EP2, ATP5MK, AVPI1, B4GALT1, BST1, BTG2, C1orf162, C5AR1, CATSPERE, CCL3, CCL3L1, CCL3L3, CD14, CD163, CD52, CD93, CDA,
CDC37, CDKN1A, CEBPB, CFD, CHMP1B, CHST13, CIB1, CLEC4D, CMTM2, CMTM8, COX5B, COX6B1, COX6C, COX7A2, COX7C, COX8A, COXFA4, CRIP1, CRISPLD2, CSF3R, CSRNP1, CST3, CTSB, CXCL16, CYBRD1,
CYP1B1, CYRIA, DAD1, DBH, DDIT3, DENND6B, DPEP2, DPYSL4, DUSP1, EEF1A1, EGR1, EGR2, EIF3E, ERAP2, ERP27, ETV3, FAM43A, FARS2, FCER1G, FCGBP, FCGRT, FCN1, FHIT, FOLR3, FOS,
FOSB, FTH1, FTH1P3, FTL, G0S2, GABARAPL1, GADD45G, GMFG, GPR132, GPR183, GPX1, GPX3, GSTM1, GSTM2, GSTM3, GSTP1, GSTT1, H2AC18, H2AC20, H2BC4, H2BC6, H2BC8, H4C1, H4C2, H4C3,
HAVCR2, HBEGF, HLA-DMA, HLA-DRB1, HOXA6, IER3, IFI27L2, IFI30, IFITM1, IFITM2, IFITM3, IL13RA1, IL17RB, IL18, IRAK3, IRS2, JDP2, JUN, JUND, KISS1R, KRT1, KRTCAP2, LAMTOR4, LARP1, LCE3B,
LGALS2, LILRA3, LILRA5, LOC101928370, LOC729603, LRP1, LRP3, LY96, MAFB, MARCO, MGST2, MRPL33, MS4A6A, MT2A, MYL6, NDUFA1, NDUFB2, NDUFS5, NDUFS7, NEDD8, NEU4, NGFR, NINJ2, NLRP3, NOP10,
NOP53, NPC2, OAZ1, OSCAR, OSM, PADI4, PCDHB19P, PEX6, PFDN5, PHLDB3, PIK3IP1, PLA2G7, PLAUR, PLP2, PPP1R15A, PPT1, PSAP, RAB31, RAB33A, RACK1, RBIS, RENBP, RGCC, RGS2, RN7SL1,
RNASE2, RNASE6, RNASEK, RNF144B, RNF181, RNU11, RPL11, RPL12, RPL13AP20, RPL13AP3, RPL13AP6, RPL14, RPL17, RPL18, RPL18A, RPL19, RPL21, RPL23, RPL24, RPL27, RPL27A, RPL30, RPL31, RPL35, RPL35A,
RPL36AL, RPL38, RPL39, RPL9, RPLP2, RPPH1, RPS11, RPS12, RPS13, RPS14, RPS18, RPS19, RPS20, RPS25, RPS26P11, RPS27, RPS27A, RPS28, RPS29, RPS3, RPS4X, RPS9, S100A12, S100A6, S100A8,
S100A9, S100P, SAG, SC5D, SCARNA9, SCPEP1, SEM1, SERF2, SGK1, SH3TC1, SIK1, SLC2A14, SLC2A3, SLC49A4, SLC7A5, SLIRP, SMC1A, SNHG5, SNRPF, SRGN, TAMALIN, TAOK1, THBD, THBS1, TMA7,
TMEM120A, TMEM205, TMEM256, TMEM258, TMSB10, TOMM7, TRIB1, TRIM8, TUG1, TYMP, TYROBP, TYW2, UQCRQ, VAMP8, VNN2, WDR83OS, XIST, ZFP36, ZIK1, ZNF256, ZNF486, ZNF815P

Down-regulated or lower (328):
ABCB1, ACD, ACTN4, ADA, ADGRG1, ADGRG5, ADRB2, AHSA2P, AKR1C3, ANAPC10, ANGEL2, APMAP, APOBEC3G, ARID5B, ASCL2, ATF1, ATP1B1, AUTS2, B4GALT5, BATF, BMI1, C1GALT1, CALHM1, CAMK2G, CASD1,
CAVIN4, CBL, CBX4, CCL5, CCZ1B, CD2AP, CD320, CD3E, CD8A, CDIPT, CDK4, CDK5R1, CDK6, CENPK, CGAS, CHFR, CHMP2B, CHP1, CHST12, CHST7, CITED2, CLDND2, CLIC3, CNPY2, COG6,
COL18A1, COMMD2, COMMD8, CRYZ, CSGALNACT1, CSNK1G2, CST7, CTPS1, CTSG, CTSW, CWF19L2, CX3CR1, CXCR3, DBP, DCAF12, DDX60, DEFA1, DEFA1B, DEFA3, DGKQ, DLAT, DMAC1, DNAJC15, DPY19L1, DPYD,
DR1, DUSP10, DUSP12, DYNLRB2, EFHD2, EIF1AY, EIF4ENIF1, EIPR1, ENC1, EOMES, EPS15, ERLEC1, ESYT1, EVA1C, FAM20B, FGFBP2, FGFR1OP2, FNTA, G3BP1, GALC, GALNT4, GBP1, GBP4, GBP5, GDE1,
GDPD5, GFI1, GLOD4, GNG2, GNLY, GOLGA5, GOLGB1, GOLT1B, GON7, GPKOW, GPR65, GYG1, GZMA, GZMB, GZMH, GZMK, HADH, HDGFL3, HDHD2, HELZ, HENMT1, HLA-C, HLA-DRB5, HOPX, HPS3,
IFIT2, IFNAR1, IFNG, IL18R1, IL18RAP, IL27RA, IL2RB, IL2RG, IL32, ING2, INO80E, ISG15, ISOC1, ITGA4, ITGAM, JCHAIN, JPT1, KATNB1, KCNT1, KDM5D, KIDINS220, KIF21A, KLRG1, KRT72, LAG3,
LAX1, LGALS3BP, LOC100419583, LPIN1, LRFN3, LRP10, LRRN3, LXN, LYAR, M6PR, MAP3K8, MATK, MBIP, MBP, MCUR1, MDFIC, MDGA1, MDM4, MFF, MIF4GD, MIS18BP1, MORN3, MRPL58, MRPS10, MRPS30,
MRPS35, MYC, MYOM2, NAPB, NBN, NDFIP1, NDUFAF6, NEK7, NFS1, NIPSNAP1, NKG7, NMRK1, NOLC1, NSG2, NTPCR, ORAI1, OSBPL5, OSTM1, PA2G4, PAFAH2, PAQR8, PARP9, PBX4, PCED1A, PCF11,
PCMT1, PCMTD1, PDHA1, PDPR, PELO, PEX1, PEX14, PGAP3, PGS1, PHACTR2, PI4K2B, PLEK, PLEKHG3, PMS1, POC1B, PPAT, PPFIBP2, PPIA, PPP1R12A, PPP1R18, PPP3CC, PPP4R3B, PRF1, PROK2, PRR5L,
PRRC1, PRSS23, PSME3, PTGDR, PTGDS, PTGER2, PTGES3, RAB10, RAB11FIP5, RAB22A, RAB29, RAP2A, RBBP7, RBM3, RBM34, RECQL, RELCH, RHOC, RHOH, RIOX1, RLIG1, RNF113A, RNF19B, RPA2, RPS4Y1,
RPS4Y2, RRAS2, RSBN1L, RSRP1, S1PR5, SAMD3, SAP30, SCGB3A1, SEC11C, SEL1L, SEPTIN7, SFXN1, SH2D1A, SIRT1, SLAMF1, SLC15A4, SLC25A20, SLC35C1, SLC38A6, SLK, SMIM7, SNIP1, SNORA25, SNPH, SOCS2,
SOX13, SP4, SPATS2L, SRSF7, SSBP4, STAMBPL1, STAT1, STOM, STXBP3, SUB1, SUSD1, TAB2, TAP2, TARP, TBK1, TBL1XR1, TCEAL2, TENT2, TESK1, TEX2, TGFBR3, THEMIS, TIA1, TIMM10, TMED10,
TMEM200A, TNFSF8, TPST2, TRADD, TRIM32, TSC22D4, TTC38, UBA2, UBE3C, UCKL1, UQCRC2, USO1, VCPIP1, VPS26C, VPS4B, WSB2, XPOT, YEATS4, YME1L1, YPEL1, ZBTB11, ZBTB49, ZFAND6, ZKSCAN2, ZNF683,
ZNF83, ZSCAN32, ZW10

Gene list: Human CD4+Tlyphocytes 72 years vs 81 years GSE62373 aging:186
Study: GSE62373
